# AC-82-PZ00_10uM

Organism: Homo sapiens
Source: Harmonizome dataset NIBR DRUG-seq U2OS MoA Box Gene Expression Profiles
Set type: drug perturbation
Association: gene-drug perturbation associations by differential expression of gene following drug perturbation
Measurement: gene expression by RNA-seq

Dose=10uM, 1,2,3,4,8,9,10,11-Octahydro-[1,4]diazepino[6,7,1-jk]carbazole, 5-HT2C Agonists;HTR2C agonist targeting HTR2C (Novartis, 6604933)

Increased expression (1):
VAPA

Link: https://pubchem.ncbi.nlm.nih.gov/compound/6604933
